# GTPBP2

Organism: Homo sapiens
Source: Harmonizome dataset CM4AI KOLF21J CRISPRi Gene Perturbation Atlas
Set type: gene perturbation
Association: gene-gene perturbation associations by differential expression of gene A following perturbation of gene B
Measurement: gene expression by RNA-seq

GTP binding protein 2. GTP-binding proteins, or G proteins, constitute a superfamily capable of binding GTP or GDP. G proteins are activated by binding GTP and are inactivated by hydrolyzing GTP to GDP. This general mechanism enables G proteins to perform a wide range of biologic activities.[supplied by OMIM, Jan 2003] (NCBI Entrez Gene Database, 54676)

Increased expression (247):
C1orf87, PLN, CWC25, APOBEC3G, HEPHL1, MAGIX, MOK, UTS2R, F7, TM4SF1, P2RX3, NPNT, LTBP2, TMSB4X, YIPF7, GPRC5A, C10orf105, SEPTIN14, IRX1, NRGN, CNR2, ABCA4, LPA, GJC2, XCL1,
FGF6, ALDH8A1, SFXN3, UNC45B, ADAD2, MYOM2, ARHGAP36, EPPIN, PCDHB6, FOXA2, TMEM244, AWAT1, HES5, NCF1, TBX15, DSG4, ARSH, SPRR1B, MACC1, TAS2R10, RASSF6, MMP20, HMX3, COPZ2, DPPA4,
ACVRL1, CRX, KCNE4, RGPD3, TNS4, GNAT2, SPAG8, BSX, HAS1, PARP14, TRPV5, PRDM12, PNMA6F, FKBPL, HBG2, ADRB1, BDKRB2, HTR3B, CCDC42, LTF, SOAT2, MOCOS, PTH1R, SPATS1, SMIM32,
REELD1, H3C3, TMEM225B, GARIN6, CATSPERZ, RNF227, CBLIF, CSNK2A2IP, PABPC1L2B, BLNK, PLD4, INHBB, MYBPHL, CSRP3, CARD18, KLRK1, PTX4, CELF6, TMEM176B, DCAF4L1, ACTL10, TUBA3E, PIWIL1, SEMA3G, C1QL3,
C1QL2, FAU, OVOL3, OR8D4, THPO, TNFRSF14, PDYN, CYP4B1, ERVV-2, KLF2, C2orf66, ZMIZ2, CXCR5, EOMES, RGS13, ERICH3, GAB3, GAL3ST2, APOB, APBA1, HP, LRRC32, SMIM22, HSPB9, TCF21,
CALML6, CCDC70, COX6A2, RSPH10B, C1orf105, DCN, DCC, PSG9, KCNA1, HPGDS, DMRT1, AGAP2, TG, ITGA11, CHIT1, IDI2, P2RX2, PPP1R14C, LTA4H, MUC15, TTC9B, HEMGN, TTC29, ANGPTL3, ACKR3,
NUTM2B, ASAH2, ROM1, PXT1, DBH, OR52N2, BIN2, SYTL4, LAMB3, CCNO, SSX1, LKAAEAR1, SLC36A2, SUN3, LST1, SLC17A1, CD34, SEZ6L, DBX1, TMIGD2, EVI2A, PRG2, PRAM1, STMND1, SLC34A2,
LONP1, GASK1A, CHST13, ZNF620, METTL1, C1GALT1C1, GRAMD4, MRPL17, STARD3, ARHGEF38, HUS1, FOXD1, HAO2, NBDY, CHAD, MED27, KCNS1, PIERCE1, PRUNE2, CHD1L, ZNF607, ITK, ZNF480, FAM161A, PREX1,
GTF3A, GOLIM4, BLVRB, TBC1D8, NFYB, LIME1, ALDH1A3, TCEAL8, PSMD9, GPR155, HDDC3, RPS8, USP46, FUZ, TCHP, ARHGAP11B, DARS1, DNAAF11, RPL13A, CHMP3, SLC25A3, TSLIG3A, RASA1, COPS4, CCT8,
CD44, EEF1A1, H2AC12, AKNA, CAMLG, JOSD1, CORO1B, CDPF1, TANC2, G6PC3, THSD4, NUF2, SUGP1, MPDU1, FUCA2, WASF2, SEC11A, TIMM17B, SAMD4B, SLC41A1, SZRD1, CENPS

Decreased expression (105):
- HRH3 (histamine receptor H3)
- SMIM10 (small integral membrane protein 10)
- PTPDC1 (protein tyrosine phosphatase domain containing 1)
- NAP1L4 (nucleosome assembly protein 1 like 4)
- ZCWPW1 (zinc finger CW-type and PWWP domain containing 1)
- CRHR1 (corticotropin releasing hormone receptor 1)
- IGF2BP3 (insulin like growth factor 2 mRNA binding protein 3)
- FAM50B (family with sequence similarity 50 member B)
- UBL3 (ubiquitin like 3)
- ZNF260 (zinc finger protein 260)
- GHRHR (growth hormone releasing hormone receptor)
- CALY (calcyon neuron specific vesicular protein)
- LURAP1L (leucine rich adaptor protein 1 like)
- DYNLT2 (dynein light chain Tctex-type 2)
- RASD2 (RASD family member 2)
- CERCAM (cerebral endothelial cell adhesion molecule)
- IMMP2L (inner mitochondrial membrane peptidase subunit 2)
- RNPS1 (RNA binding protein with serine rich domain 1)
- C1QTNF12 (C1q and TNF related 12)
- NUP210L (nucleoporin 210 like)
- PRRG1 (proline rich and Gla domain 1)
- CHCHD3 (coiled-coil-helix-coiled-coil-helix domain containing 3)
- CD86 (CD86 molecule)
- C6orf120 (chromosome 6 open reading frame 120)
- HTR4 (5-hydroxytryptamine receptor 4)
- TNFAIP3 (TNF alpha induced protein 3)
- LBP (lipopolysaccharide binding protein)
- MANSC4 (MANSC domain containing 4)
- CSP2 (CS pseudogene 2)
- DUSP9 (dual specificity phosphatase 9)
- PGA5 (pepsinogen A5)
- SP140 (SP140 nuclear body protein)
- KLHL31 (kelch like family member 31)
- OR2A7 (olfactory receptor family 2 subfamily A member 7)
- MAP3K4-AS1 (MAP3K4 antisense RNA 1)
- CFAP74 (cilia and flagella associated protein 74)
- SFN (stratifin)
- PLGLB1 (plasminogen like B1)
- ANKRD53 (ankyrin repeat domain 53)
- ECE2 (endothelin converting enzyme 2)
- CYP2B6 (cytochrome P450 family 2 subfamily B member 6)
- B4GALNT1 (beta-1,4-N-acetyl-galactosaminyltransferase 1)
- ZNF365 (zinc finger protein 365)
- AMN (amnion associated transmembrane protein)
- IL17REL (interleukin 17 receptor E like)
- HPX (hemopexin)
- FAM151A (family with sequence similarity 151 member A)
- ALOXE3 (arachidonate epidermal lipoxygenase 3)
- ADAM28 (ADAM metallopeptidase domain 28)
- CD2AP (CD2 associated protein)
- RAPGEF4 (Rap guanine nucleotide exchange factor 4)
- KAT6B (lysine acetyltransferase 6B)
- SNAPIN (SNAP associated protein)
- ALPK3 (alpha kinase 3)
- LYPD1 (LY6/PLAUR domain containing 1)
- CNIH2 (cornichon family AMPA receptor auxiliary protein 2)
- TRIM17 (tripartite motif containing 17)
- ZNF624 (zinc finger protein 624)
- PIKFYVE (phosphoinositide kinase, FYVE-type zinc finger containing)
- KMT2E (lysine methyltransferase 2E (inactive))
- DNAH5 (dynein axonemal heavy chain 5)
- HPS3 (HPS3 biogenesis of lysosomal organelles complex 2 subunit 1)
- WASHC4 (WASH complex subunit 4)
- PLCH1 (phospholipase C eta 1)
- DCLRE1B (DNA cross-link repair 1B)
- ZNF253 (zinc finger protein 253)
- UNC80 (unc-80 subunit of NALCN channel complex)
- CFAP418 (cilia and flagella associated protein 418)
- SBK2 (SH3 domain binding kinase family member 2)
- NCAN (neurocan)
- SPATA32 (spermatogenesis associated 32)
- POGK (pogo transposable element derived with KRAB domain)
- CREBBP (CREB binding lysine acetyltransferase)
- DDR2 (discoidin domain receptor tyrosine kinase 2)
- NUDCD1 (NudC domain containing 1)
- CCDC60 (coiled-coil domain containing 60)
- HOOK3 (hook microtubule tethering protein 3)
- TAFA1 (TAFA chemokine like family member 1)
- RGN (regucalcin)
- H4C8 (H4 clustered histone 8)
- DOP1A (DOP1 leucine zipper like protein A)
- GNAL (G protein subunit alpha L)
- H3C1 (H3 clustered histone 1)
- AP1G1 (adaptor related protein complex 1 subunit gamma 1)
- TAS2R30 (taste 2 receptor member 30)
- SMCO2 (single-pass membrane protein with coiled-coil domains 2)
- ADGRD2 (adhesion G protein-coupled receptor D2)
- CTIF (cap binding complex dependent translation initiation factor)
- AGAP3 (ArfGAP with GTPase domain, ankyrin repeat and PH domain 3)
- DYRK4 (dual specificity tyrosine phosphorylation regulated kinase 4)
- INPP4A (inositol polyphosphate-4-phosphatase type I A)
- SH2D3A (SH2 domain containing 3A)
- FILIP1 (filamin A interacting protein 1)
- INSYN2A (inhibitory synaptic factor 2A)
- BASP1 (brain abundant membrane attached signal protein 1)
- TELO2 (telomere maintenance 2)
- VPS13A (vacuolar protein sorting 13 homolog A)
- CATSPER4 (cation channel sperm associated 4)
- ATP2B2 (ATPase plasma membrane Ca2+ transporting 2)
- HNRNPL (heterogeneous nuclear ribonucleoprotein L)
- NAF1 (nuclear assembly factor 1 ribonucleoprotein)
- BLZF1 (basic leucine zipper nuclear factor 1)
- SNCAIP (synuclein alpha interacting protein)
- C2CD3 (C2 domain containing 3 centriole elongation regulator)
- RAB27A (RAB27A, member RAS oncogene family)
